Gene list: levodopa-1892
Species: Homo sapiens
Database: Harmonizome dataset CMAP Signatures of Differentially Expressed Genes for Small Molecules
Set type: small molecule perturbation
Association: gene-small molecule associations by differential expression of gene following small molecule perturbation
Measurement: gene expression by microarray

Increased expression (97):
- AFF2 (ALF transcription elongation factor 2)
- ATG4B (autophagy related 4B cysteine peptidase)
- TNFRSF25 (TNF receptor superfamily member 25)
- MYO9A (myosin IXA)
- PPDPF (pancreatic progenitor cell differentiation and proliferation factor)
- DGCR8 (DGCR8 microprocessor complex subunit)
- ESRRA (estrogen related receptor alpha)
- TBC1D22A (TBC1 domain family member 22A)
- DAXX (death domain associated protein)
- APOC4 (apolipoprotein C4)
- PCOTH (prostate and testis expressed opposite C1QTNF9B and MIPEP)
- APH1B (aph-1B gamma-secretase subunit)
- NADK (NAD kinase)
- FSCN1 (fascin actin-bundling protein 1)
- MCF2L (MCF.2 cell line derived transforming sequence like)
- OLFM1 (olfactomedin 1)
- DNAJC4 (DnaJ heat shock protein family (Hsp40) member C4)
- MACO1 (macoilin 1)
- RPP25 (ribonuclease P/MRP subunit p25)
- CLCF1 (cardiotrophin like cytokine factor 1)
- MED13L (mediator complex subunit 13L)
- SLC11A1 (solute carrier family 11 member 1)
- METTL25B (methyltransferase like 25B)
- ACAN (aggrecan)
- FOLH1 (folate hydrolase 1)
- ST3GAL2 (ST3 beta-galactoside alpha-2,3-sialyltransferase 2)
- RAB2A (RAB2A, member RAS oncogene family)
- CADM3 (cell adhesion molecule 3)
- ENGASE (endo-beta-N-acetylglucosaminidase)
- MADCAM1 (mucosal vascular addressin cell adhesion molecule 1)
- NRSN2 (neurensin 2)
- PELI1 (pellino E3 ubiquitin protein ligase 1)
- TOX (thymocyte selection associated high mobility group box)
- ZFHX2 (zinc finger homeobox 2)
- GIMAP5 (GTPase, IMAP family member 5)
- MED25 (mediator complex subunit 25)
- MMP27 (matrix metallopeptidase 27)
- STK10 (serine/threonine kinase 10)
- FAAP24 (FA core complex associated protein 24)
- TCAF1 (TRPM8 channel associated factor 1)
- SEZ6L (seizure related 6 homolog like)
- CYP2A6 (cytochrome P450 family 2 subfamily A member 6)
- MPPE1 (metallophosphoesterase 1)
- POLD4 (DNA polymerase delta 4, accessory subunit)
- LGALS8 (galectin 8)
- MTF1 (metal regulatory transcription factor 1)
- HBBP1 (hemoglobin subunit beta pseudogene 1)
- FASTK (Fas activated serine/threonine kinase)
- ZNF701 (zinc finger protein 701)
- MED15 (mediator complex subunit 15)
- WWTR1 (WW domain containing transcription regulator 1)
- ZC3H7B (zinc finger CCCH-type containing 7B)
- PGRMC2 (progesterone receptor membrane component 2)
- SMIM8 (small integral membrane protein 8)
- FZD8 (frizzled class receptor 8)
- ATP8B1 (ATPase phospholipid transporting 8B1)
- THAP7 (THAP domain containing 7)
- CIDEC (cell death inducing DFFA like effector c)
- CER1 (cerberus 1, DAN family BMP antagonist)
- TAGLN3 (transgelin 3)
- KCNG1 (potassium voltage-gated channel modifier subfamily G member 1)
- EFNB3 (ephrin B3)
- MYL10 (myosin light chain 10)
- FBXW12 (F-box and WD repeat domain containing 12)
- SNAPC4 (small nuclear RNA activating complex polypeptide 4)
- ARHGEF15 (Rho guanine nucleotide exchange factor 15)
- TBCD (tubulin folding cofactor D)
- ATXN2 (ataxin 2)
- GJD2 (gap junction protein delta 2)
- OR1F1 (olfactory receptor family 1 subfamily F member 1)
- ZNF408 (zinc finger protein 408)
- CELF2 (CUGBP Elav-like family member 2)
- ATG10 (autophagy related 10)
- SLC1A7 (solute carrier family 1 member 7)
- PECR (peroxisomal trans-2-enoyl-CoA reductase)
- KIAA1549L (KIAA1549 like)
- IL13 (interleukin 13)
- ZNF721 (zinc finger protein 721)
- TPRA1 (transmembrane protein adipocyte associated 1)
- FSCN3 (fascin actin-bundling protein 3)
- TLE3 (TLE family member 3, transcriptional corepressor)
- MAPK1 (mitogen-activated protein kinase 1)
- DTNA (dystrobrevin alpha)
- CCDC33 (coiled-coil domain containing 33)
- APOE (apolipoprotein E)
- KLHL3 (kelch like family member 3)
- ATP6V0A1 (ATPase H+ transporting V0 subunit a1)
- PIDD1 (p53-induced death domain protein 1)
- USF2 (upstream transcription factor 2, c-fos interacting)
- CEP350 (centrosomal protein 350)
- TCP10L3 (t-complex 10 like 3 (pseudogene))
- TFCP2 (transcription factor CP2)
- NPPA (natriuretic peptide A)
- NTRK3 (neurotrophic receptor tyrosine kinase 3)
- RAB3A (RAB3A, member RAS oncogene family)
- EVA1B (eva-1 homolog B)
- CDK6 (cyclin dependent kinase 6)

Decreased expression (100):
AIDA, ARPC3, ATG4A, C3orf18, CALCOCO2, CDC42SE1, CENPC, CEP72, CHML, CLASRP, COX7A2L, CPOX, CROCCP2, CS, CSK, DLEU2, DNAJC11, DPF2, DROSHA, EAPP, EXOSC9, FAF1, FKBP1B, FPGS, FTH1P5,
GALR3, GMCL1, H1-10, HACD2, HELLS, HSPBAP1, IL17RA, INTS9, IRF2BP1, KCTD20, KIFC1, KPNA4, KRT34, LEMD3, LINC00339, MAD2L1BP, MINDY3, MKLN1, MPDU1, MPP3, MT1H, MT1HL1, MTARC1, NDUFA1, NECAP1,
NSUN3, OCEL1, PAQR3, PCDHGB5, PIGN, PIK3C2B, PIK3CA, PLCD1, PLEKHF1, POU2F1, PSMD10, RAD54L, RAP1GAP2, RAPGEF6, RBMS3, RESF1, RLIG1, RNF141, RPL11, RPS10P5, RRP1, RTL8A, SERF2, SERPINB2, SLC35E3,
SLC39A7, SNX17, SNX24, SOAT1, SOWAHC, SPDL1, SPG11, SSNA1, STT3A, TAF1A, TASP1, TIMM10B, TK1, TMBIM1, TMEM127, TMEM45A, TOMM22, TRAIP, TSG101, UBA5, UBE2O, VAT1, WLS, ZNF14, ZNF354A
